Organism: Homo sapiens
Source: Harmonizome dataset Tahoe Therapeutics Tahoe 100M Perturbation Atlas
Set type: drug perturbation
Association: gene-drug perturbation associations by differential expression of gene following drug perturbation
Measurement: gene expression by RNA-seq

Increased expression (100):
- PDE4D (phosphodiesterase 4D)
- GAPDH (glyceraldehyde-3-phosphate dehydrogenase)
- TXNRD1 (thioredoxin reductase 1)
- EZR (ezrin)
- NFAT5 (nuclear factor of activated T cells 5)
- AHNAK (AHNAK nucleoprotein)
- EGFR (epidermal growth factor receptor)
- FLNB (filamin B)
- IMMP2L (inner mitochondrial membrane peptidase subunit 2)
- S100A6 (S100 calcium binding protein A6)
- ZFAND3 (zinc finger AN1-type containing 3)
- NBEA (neurobeachin)
- RTN4 (reticulon 4)
- ZBTB20 (zinc finger and BTB domain containing 20)
- HSPA5 (heat shock protein family A (Hsp70) member 5)
- PRELID2 (PRELI domain containing 2)
- CAMTA1 (calmodulin binding transcription activator 1)
- EEF1A1 (eukaryotic translation elongation factor 1 alpha 1)
- MINDY2 (MINDY lysine 48 deubiquitinase 2)
- ERO1A (endoplasmic reticulum oxidoreductase 1 alpha)
- ATP9B (ATPase phospholipid transporting 9B)
- LDHA (lactate dehydrogenase A)
- ADAM9 (ADAM metallopeptidase domain 9)
- SRPK2 (SRSF protein kinase 2)
- PKM (pyruvate kinase M1/2)
- EFNA5 (ephrin A5)
- NCEH1 (neutral cholesterol ester hydrolase 1)
- ROCK1 (Rho associated coiled-coil containing protein kinase 1)
- RBM39 (RNA binding motif protein 39)
- TBL1XR1 (TBL1X/Y related 1)
- HSP90B1 (heat shock protein 90 beta family member 1)
- TBC1D5 (TBC1 domain family member 5)
- TMEM41B (transmembrane protein 41B)
- CLTC (clathrin heavy chain)
- POTEF (POTE ankyrin domain family member F)
- PPP1R9A (protein phosphatase 1 regulatory subunit 9A)
- GARS1 (glycyl-tRNA synthetase 1)
- PYGB (glycogen phosphorylase B)
- ECT2 (epithelial cell transforming 2)
- DSTN (destrin, actin depolymerizing factor)
- AKAP9 (A-kinase anchoring protein 9)
- ANK2 (ankyrin 2)
- ENO1 (enolase 1)
- SLC38A2 (solute carrier family 38 member 2)
- FER (FER tyrosine kinase)
- SOX6 (SRY-box transcription factor 6)
- TMEM65 (transmembrane protein 65)
- SHC1 (SHC adaptor protein 1)
- CD47 (CD47 molecule)
- VCL (vinculin)
- SRRM2 (serine/arginine repetitive matrix 2)
- TEAD1 (TEA domain transcription factor 1)
- RNF145 (ring finger protein 145)
- TJP1 (tight junction protein 1)
- PNISR (PNN interacting serine and arginine rich protein)
- TMSB4X (thymosin beta 4 X-linked)
- ZMYND8 (zinc finger MYND-type containing 8)
- PABPC1 (poly(A) binding protein cytoplasmic 1)
- EXT1 (exostosin glycosyltransferase 1)
- JMJD1C (jumonji domain containing 1C)
- LUC7L2 (LUC7 like 2, pre-mRNA splicing factor)
- EIF4A2 (eukaryotic translation initiation factor 4A2)
- METTL15 (methyltransferase 15, mitochondrial 12S rRNA N4-cytidine)
- HEG1 (heart development protein with EGF like domains 1)
- PPP4R3B (protein phosphatase 4 regulatory subunit 3B)
- BIRC6 (baculoviral IAP repeat containing 6)
- ASNS (asparagine synthetase (glutamine-hydrolyzing))
- EML4 (EMAP like 4)
- ZNF292 (zinc finger protein 292)
- NUP58 (nucleoporin 58)
- FXR1 (FMR1 autosomal homolog 1)
- GOLGA4 (golgin A4)
- EIF4G2 (eukaryotic translation initiation factor 4 gamma 2)
- SPRED2 (sprouty related EVH1 domain containing 2)
- COG5 (component of oligomeric golgi complex 5)
- ACTR2 (actin related protein 2)
- BRD2 (bromodomain containing 2)
- DSCAM (DS cell adhesion molecule)
- SON (SON DNA and RNA binding protein)
- SBF2 (SET binding factor 2)
- PLK2 (polo like kinase 2)
- CDC42BPA (CDC42 binding protein kinase alpha)
- CNOT1 (CCR4-NOT transcription complex subunit 1)
- AHCYL2 (adenosylhomocysteinase like 2)
- IARS1 (isoleucyl-tRNA synthetase 1)
- TCF12 (transcription factor 12)
- MBNL2 (muscleblind like splicing regulator 2)
- GCLM (glutamate-cysteine ligase modifier subunit)
- MAP4 (microtubule associated protein 4)
- SCD (stearoyl-CoA desaturase)
- MBD5 (methyl-CpG binding domain protein 5)
- KLF3 (KLF transcription factor 3)
- ECPAS (Ecm29 proteasome adaptor and scaffold)
- ARRDC3 (arrestin domain containing 3)
- COG6 (component of oligomeric golgi complex 6)
- LPP (LIM domain containing preferred translocation partner in lipoma)
- MGAT5 (alpha-1,6-mannosylglycoprotein 6-beta-N-acetylglucosaminyltransferase)
- FNDC3B (fibronectin type III domain containing 3B)
- ITGB1 (integrin subunit beta 1)
- CCNL1 (cyclin L1)

Decreased expression (100):
PTMA, TPT1, RPS8, RPS6, RPL35A, BMP10, HSP90AA1, RPL37A, RBMS3, NAP1L1, RPL34, RPLP2, RPL26, B3GALT1, WSB1, RPS27A, RPL31, RPS3, BMP2K, CPED1, EIF3A, RPS12, ALDH1A2, RPL9, NAV2,
SEMA3A, RPL13A, RPL12, HNRNPD, RPL30, RACK1, RPL11, RPL19, KPNB1, RPL7A, EPS8, MYOF, AKAP12, CRIM1, TANC2, EBNA1BP2, RPS10, PRKDC, SLC1A3, RPS19, RSL1D1, RPL23, GNAS, RPLP1, RPL5,
RPS27, MYL12B, BCOR, RPL38, RPLP0, FN1, NPAS2, RPS13, RPS17, PA2G4, CUX1, GALNT5, INHBA, RPS24, HNRNPU, ACTG1, ENO2, PGK1, RPL36A, BZW2, COL6A3, RPS23, RPS25, CALM1, HSPH1,
KHDRBS1, ARL6IP1, TMSB10, DOCK1, IRX2, GTF2I, RPL8, PTP4A2, UBB, HACD3, AUH, SLC25A6, DNAJA1, ANKRD36, DYRK1A, TPI1, FOXP1, KDM3A, RPL37, IFITM3, FHAD1, YWHAB, VIM, HNRNPA2B1, YWHAZ

Set: Tranilast_SNU-1
Tranilast perturbation in SNU-1 cell line (Tahoe Therapeutics)
